Neuronal Community 5 Gene Signature PMID26060301
Mus musculus, Enrichr library HDSigDB Mouse 2021

Study: PMID:26060301
Set type: gene signatures collected for Huntington's disease research
Resource: https://www.hdinhd.org/

Genes (16):
Hgf, Sparcl1, Fcrlb, Tmem132d, Crhbp, Tmem132c, St8sia4, Tac1, Rgs5, Tcim, Wnt16, Lhx6, Rubcnl, Vax1, Sncg, Pvalb
